# CPD001 MCF7 6H-bambuterol hydrochloride-10.0

Organism: Homo sapiens
Source: Enrichr library LINCS L1000 Chem Pert
Set type: genes differentially expressed after treatment with a drug or compound
Resource: https://clue.io/

Up-regulated or higher (41):
- ABCA5 (ATP binding cassette subfamily A member 5)
- ADA (adenosine deaminase)
- AFM (afamin)
- AP3S2 (adaptor related protein complex 3 subunit sigma 2)
- APOA1 (apolipoprotein A1)
- ASS1 (argininosuccinate synthase 1)
- ATXN2L (ataxin 2 like)
- B4GALT1 (beta-1,4-galactosyltransferase 1)
- BCL6 (BCL6 transcription repressor)
- BCLAF1 (BCL2 associated transcription factor 1)
- BEND5 (BEN domain containing 5)
- CACNA1I (calcium voltage-gated channel subunit alpha1 I)
- CALM1 (calmodulin 1)
- CCDC81 (coiled-coil domain containing 81)
- CCHCR1 (coiled-coil alpha-helical rod protein 1)
- CD8B (CD8 subunit beta)
- CEP83 (centrosomal protein 83)
- CHL1 (cell adhesion molecule L1 like)
- CHRD (chordin)
- DEXI (Dexi homolog)
- DHRS11 (dehydrogenase/reductase 11)
- DIDO1 (death inducer-obliterator 1)
- EYA2 (EYA transcriptional coactivator and phosphatase 2)
- GBE1 (1,4-alpha-glucan branching enzyme 1)
- GCAT (glycine C-acetyltransferase)
- GREM1 (gremlin 1, DAN family BMP antagonist)
- GSDME (gasdermin E)
- H2AZ2 (H2A.Z variant histone 2)
- HDC (histidine decarboxylase)
- LTA (lymphotoxin alpha)
- MAMLD1 (mastermind like domain containing 1)
- MELK (maternal embryonic leucine zipper kinase)
- NRG1 (neuregulin 1)
- NXT1 (nuclear transport factor 2 like export factor 1)
- PLEKHJ1 (pleckstrin homology domain containing J1)
- PPP1R7 (protein phosphatase 1 regulatory subunit 7)
- RETREG2 (reticulophagy regulator family member 2)
- THRA (thyroid hormone receptor alpha)
- TIMELESS (timeless circadian regulator)
- TM9SF2 (transmembrane 9 superfamily member 2)
- ZNF287 (zinc finger protein 287)

Down-regulated or lower (43):
MRM1, PRR16, IGFBP6, FUBP1, RNASEH2A, ATP5F1D, CCKBR, DCAF11, CDKN1A, SLC38A6, AP1S1, AGRN, RPL18, IGF2BP2, ITGB4, IFRD1, ID3, MAP4K5, PAGR1, KIAA0319L, FOXM1, GATA3, ECPAS, RFPL2, SLC3A2,
BEX4, VCL, TCF7, TAF6, SLC30A10, NPAS2, BTBD7, DBH, WIPF2, WASHC3, PRKCI, ZWINT, MYO1F, CYP1A2, ITIH4, ID4, SYNRG, ATP6V0A1
